Gene list: Pravastatin (sodium)_SW48
Species: Homo sapiens
Database: Harmonizome dataset Tahoe Therapeutics Tahoe 100M Perturbation Atlas
Description: Pravastatin (sodium) perturbation in SW48 cell line (Tahoe Therapeutics)
Set type: drug perturbation
Association: gene-drug perturbation associations by differential expression of gene following drug perturbation
Measurement: gene expression by RNA-seq

Increased expression (100):
AREG, EREG, HSP90AB1, MGAT5, PPFIBP1, TAF1D, TOP1, WDR43, CD36, GOLGA4, RPS6, PPP2R2A, RPS12, CBX3, SREK1, PRRC2C, NFXL1, SRRM2, RPS2, MARK3, RNF145, GPRC5A, RNF43, RPS8, BIRC6,
RPS3, GPBP1, KMT2C, FAR1, ESYT2, EIF3A, ZFP36L1, HNRNPR, RBM25, ITPRID2, GARS1, GBE1, PNN, CAMTA1, ELP2, BNIP3L, PSME4, TXNRD1, PRPF40A, CEP152, MACF1, FLOT1, SLMAP, SLC2A1, KIF5B,
LMO7, HILPDA, SLC4A7, ZCCHC7, SEC23A, P4HA1, ITGA6, HSP90AA1, PCBP2, CDC42BPB, CD44, THOC2, KMT2E, SFXN1, FNDC3A, SRSF11, FAM120A, DSCAM, RPL37A, BAIAP2L1, SLTM, FMNL2, DSPP, ZNF148, CHD1,
DDIT4, CPOX, YWHAG, BRWD1, PDLIM5, LUC7L3, RPS6KA5, COG5, PTK2, SFPQ, RPS18, CD46, MT2A, ZFP36, MBOAT2, HSPD1, MSI2, TOMM20, RPS17, RBFOX2, ATP2B4, TAF15, SCFD1, PERP, CPEB2

Decreased expression (100):
- GAPDH (glyceraldehyde-3-phosphate dehydrogenase)
- HSPA5 (heat shock protein family A (Hsp70) member 5)
- ACTG1 (actin gamma 1)
- EGR1 (early growth response 1)
- TMSB10 (thymosin beta 10)
- TPT1 (tumor protein, translationally-controlled 1)
- IER3 (immediate early response 3)
- AHNAK (AHNAK nucleoprotein)
- IMMP2L (inner mitochondrial membrane peptidase subunit 2)
- HSP90B1 (heat shock protein 90 beta family member 1)
- CD55 (CD55 molecule (Cromer blood group))
- PABPC1 (poly(A) binding protein cytoplasmic 1)
- RPL34 (ribosomal protein L34)
- HMGA2 (high mobility group AT-hook 2)
- VCL (vinculin)
- RPS24 (ribosomal protein S24)
- LOC112694756 (uncharaterized LOC112694756)
- CANX (calnexin)
- RPS23 (ribosomal protein S23)
- UBC (ubiquitin C)
- CTSB (cathepsin B)
- RPLP0 (ribosomal protein lateral stalk subunit P0)
- EEF2 (eukaryotic translation elongation factor 2)
- RPL32 (ribosomal protein L32)
- HSPA8 (heat shock protein family A (Hsp70) member 8)
- EMP1 (epithelial membrane protein 1)
- RPS4X (ribosomal protein S4 X-linked)
- LAMB3 (laminin subunit beta 3)
- ATXN1 (ataxin 1)
- RPS15 (ribosomal protein S15)
- HMGB1 (high mobility group box 1)
- EGFR (epidermal growth factor receptor)
- RAD51B (RAD51 paralog B)
- RPL8 (ribosomal protein L8)
- DSG2 (desmoglein 2)
- RPS5 (ribosomal protein S5)
- FHIT (fragile histidine triad diadenosine triphosphatase)
- KDM3A (lysine demethylase 3A)
- ITPKC (inositol-trisphosphate 3-kinase C)
- RPL4 (ribosomal protein L4)
- HNRNPA2B1 (heterogeneous nuclear ribonucleoprotein A2/B1)
- GNAS (GNAS complex locus)
- RPL31 (ribosomal protein L31)
- SF3B2 (splicing factor 3b subunit 2)
- IARS1 (isoleucyl-tRNA synthetase 1)
- CALU (calumenin)
- TUBB (tubulin beta class I)
- KLF6 (KLF transcription factor 6)
- LAMA4 (laminin subunit alpha 4)
- ITGA2 (integrin subunit alpha 2)
- LOC102724023 (glutamine amidotransferase class 1 domain containing 3B)
- PPP3CA (protein phosphatase 3 catalytic subunit alpha)
- CALR (calreticulin)
- EIF4A1 (eukaryotic translation initiation factor 4A1)
- RPS16 (ribosomal protein S16)
- ARF1 (ARF GTPase 1)
- SMYD3 (SET and MYND domain containing 3)
- HLA-B (major histocompatibility complex, class I, B)
- VDAC1 (voltage dependent anion channel 1)
- HDLBP (high density lipoprotein binding protein)
- AGPAT3 (1-acylglycerol-3-phosphate O-acyltransferase 3)
- ANXA2 (annexin A2)
- RPL35A (ribosomal protein L35a)
- NDRG1 (N-myc downstream regulated 1)
- HMGA1 (high mobility group AT-hook 1)
- KPNB1 (karyopherin subunit beta 1)
- MAML3 (mastermind like transcriptional coactivator 3)
- PHLDA1 (pleckstrin homology like domain family A member 1)
- FHL2 (four and a half LIM domains 2)
- EXT1 (exostosin glycosyltransferase 1)
- EEF1B2 (eukaryotic translation elongation factor 1 beta 2)
- DCBLD2 (discoidin, CUB and LCCL domain containing 2)
- RPL7A (ribosomal protein L7a)
- HNRNPK (heterogeneous nuclear ribonucleoprotein K)
- ANK3 (ankyrin 3)
- RPS11 (ribosomal protein S11)
- ARPC2 (actin related protein 2/3 complex subunit 2)
- LAMC2 (laminin subunit gamma 2)
- YY1 (YY1 transcription factor)
- FTL (ferritin light chain)
- CDK13 (cyclin dependent kinase 13)
- CCND1 (cyclin D1)
- RASAL2 (RAS protein activator like 2)
- SQSTM1 (sequestosome 1)
- DYNC1H1 (dynein cytoplasmic 1 heavy chain 1)
- ARMH4 (armadillo like helical domain containing 4)
- VTI1A (vesicle transport through interaction with t-SNAREs 1A)
- TMEM123 (transmembrane protein 123)
- TFRC (transferrin receptor)
- CLTC (clathrin heavy chain)
- S100A10 (S100 calcium binding protein A10)
- RPL36 (ribosomal protein L36)
- RPLP1 (ribosomal protein lateral stalk subunit P1)
- KRT8 (keratin 8)
- EHBP1 (EH domain binding protein 1)
- PITPNC1 (phosphatidylinositol transfer protein cytoplasmic 1)
- CDKAL1 (CDKAL1 threonylcarbamoyladenosine tRNA methylthiotransferase)
- IQGAP1 (IQ motif containing GTPase activating protein 1)
- RPLP2 (ribosomal protein lateral stalk subunit P2)
- YWHAZ (tyrosine 3-monooxygenase/tryptophan 5-monooxygenase activation protein zeta)
